imatinib DB00619 human GSE1922 sample 2515
Homo sapiens, Enrichr library Drug Perturbations from GEO

Study: GSE1922
Set type: genes differentially expressed after treatment with a drug or compound
Resource: http://www.ncbi.nlm.nih.gov/geo/

Up-regulated or higher (235):
CAST, GAS2L1, DAAM1, GYPB, FRAT2, TAL1, KLF10, MARCHF2, SLC29A1, ANP32B, DUSP1, LGR4, TMEM14B, NCOA4, RASA4, SLC22A5, TXNIP, DDHD2, FAXDC2, FAM117A, HECTD4, UROS, TMOD1, FOXO3, LBH,
CCDC22, LONP2, TST, MAN2A2, NFE2, VAT1, TMT1A, MAN2B2, ST6GALNAC4, FRAT1, ABHD5, ZFPM2, TJP2, CELSR2, KCNN4, CPQ, SLC22A4, ADD2, UCP2, CSTB, AK1, CLCN3, TAX1BP3, PARVB, PSAP,
NME4, GYPC, RHAG, COL18A1, DMTN, YWHAH, HBZ, CHST2, MRC2, CDKN1C, ALDH1A1, SLC25A37, CSPG5, TMEM204, IQSEC1, LMO2, MYO18A, FURIN, RGCC, PHYH, CYP3A5, SLC30A1, PFDN5, WASHC2C, SIPA1,
CITED2, CLIC3, HMBS, TNNI3, NINJ2, TUBB1, SLC35E2B, WDR7, NPRL3, GLRX, DECR2, CCR10, TP53BP2, SERHL, PARP12, PPT2, MGST3, NBAS, TFR2, GALNT10, PI4KAP2, INHA, KLF1, SLC10A3, HBBP1,
RHCE, MID1IP1, IL27RA, SLC7A8, TSPAN32, XK, GLB1, H2AC6, PIGQ, SERPINI1, ANKRD13C-DT, OAT, DUSP21, TPP1, TPGS2, DHRS1, ANK1, BLVRB, PLA2G12A, UGCG, BTG2, NPC2, PLD3, SCPEP1, H2AC25,
FRYL, YPEL5, IMPA2, KEL, TESC, PPOX, HIC2, MICALL2, AMMECR1, PIEZO1, ALAD, GRN, ZNF273, UPF2, HBA1, C11orf21, CCDC92, GYPA, SH3GLB2, GFI1B, TSC22D1, KAT2B, EHD1, ANXA2, ABCA8,
ASAH1, RRAGC, CTSD, AHSP, AQP1, OPTN, ARMCX6, ICAM4, RBM38, RHD, CAT, CARHSP1, PKLR, NPL, NEU1, SPG11, ERMAP, MYL4, KLF3, GABARAP, ABCA7, OBSL1, AMHR2, RNF187, RELN,
TRIM58, TBC1D2, PRR5, NCOA1, APOE, HDHD3, EPB42, ANXA4, EIF2AK1, EHBP1L1, RSRP1, BPGM, RPS6KC1, FKBPL, H2AC8, HBE1, ECH1, GYPE, CPOX, PISD, SPTA1, HBD, EPOR, SERPINF1, SLC4A1,
SELENBP1, S100A4, SLC30A10, CROCCP2, IQGAP2, LMOD1, CTSB, SS18L1, FEZ1, HBB, LTBP3, FLOT2, TCF4, FECH, SLC39A8, CCND3, GALNT6, SH3BGRL, SORD, ALAS2, ATG14, PIGZ, KIAA0513, BSG, GPNMB,
NARF, LGALS3, LXN, GDE1, DHTKD1, TNXA, ASIC4, PITX1, HBQ1, MPPE1

Down-regulated or lower (365):
ABCE1, ACLY, ACTG1, ACTN4, ACTR6, ALG5, ALG8, AMIGO2, ANP32E, ANXA1, ARG2, ARHGDIB, ARL4A, ARPC2, ARPC5L, ASL, ASNS, ATF3, ATIC, ATP2A3, ATR, BAMBI, BCAT1, BEX4, BHLHE40,
BID, BOLA2, BRIX1, BUD23, BZW1, C1QBP, C8orf33, CALB1, CAP1, CAPG, CBFB, CCDC86, CCNB1, CCND2, CCNH, CCT6A, CD24, CD3D, CD53, CD69, CDC20, CDKN3, CEBPB, CEBPG, CEP55,
CETN3, CFAP20, CFAP298, CFH, CFHR1, CHAC1, CHORDC1, CIB1, CISD1, CISH, CKLF, CKS2, CLIC1, CMTM6, CNIH4, COTL1, CRYZ, CTH, CTPS1, CTSC, CTSH, CUTC, CXCL2, CXCL3, CXCL8,
CYCS, CYP51A1, DAPK1, DAZAP1, DDIT4, DDX10, DDX18, DDX21, DDX39A, DDX5, DHCR7, DNAJC12, DNMT3B, DPAGT1, EBNA1BP2, ECM1, EGFL7, EGLN3, EGR1, EMG1, ENO1, EPB41L2, ERAL1, ESYT1, FABP5,
FAM216A, FAM3C, FCGR2A, FDFT1, FDX1, FDXR, FKBP4, FN1, FNBP1, FNDC3B, FOSL1, GABBR2, GABRE, GALE, GARS1, GART, GBE1, GCH1, GCLM, GCSHP5, GFPT1, GMFG, GNL2, GNL3, GOLT1B,
GOT1, GPN3, GRPEL1, H3-3B, HAUS7, HEATR1, HERPUD1, HES1, HHEX, HK2, HMGCR, HMGCS1, HNRNPA2B1, HNRNPA3, HNRNPAB, HSP90B1, HSPA14, HSPA5, HSPA9, HSPE1, HYPK, IARS1, ID1, IDH3A, IDI1,
IER2, IER3, IER5, IFITM1, IFITM2, IFITM3, IGFBP4, ILF2, IMP4, IMPA1, INPP1, INSIG1, INTS9, IPO4, ITGA5, ITM2A, ITPR1, JAK1, JPT1, JUND, KCNK5, KIF11, KIF14, KLHDC10, KPNA2,
KRT10, KRT18, LAPTM4B, LEPR, LONP1, LRRC8B, LRRC8D, LSG1, LY6E, LYN, LYPLA1, MAD2L1, MAFF, MAK16, MARS1, MCCC2, MCL1, MIF, MIR21, MLLT11, MRPL12, MRPL13, MRPL19, MRPL3, MRPS17,
MRPS2, MRTO4, MSMO1, MSN, MTF2, MTHFD2, MYB, MYC, MYL12A, NAA15, NDFIP1, NDUFAF4, NFE2L2, NHP2, NME1, NOC2L, NOC3L, NOLC1, NOS3, NQO1, NQO2, NUDT15, NUP155, OGFOD1, OPA1,
PA2G4, PAK1IP1, PBK, PCK2, PDE4DIP, PELI1, PFAS, PFDN2, PGK1, PHACTR2, PHLDA2, PIK3CB, PIM2, PKM, PLCL1, PLK1, PLTP, PLXNA1, PMAIP1, PMP22, PNO1, POGK, POLR3E, PPIB, PPID,
PPP1R26, PRDX4, PRF1, PRKCB, PRMT1, PRMT5, PRPS2, PSAT1, PSMA3, PSMD12, PSRC1, PTPN7, PUM3, RAB11FIP1, RAB27A, RAB31, RAC2, RAP1B, RBM28, REXO2, RHOB, RPL39L, RPP40, RRAS2, RUVBL1,
RUVBL2, S100A11, SAMSN1, SCD, SCG3, SDF2L1, SEH1L, SEL1L3, SERPINB9, SETP4, SH2B3, SINHCAF, SLC20A1, SLC25A32, SLC2A14, SLC2A3, SLC35F2, SLC38A1, SLC38A2, SLC39A14, SLC7A11, SLC7A5, SMAGP, SMYD3, SNRPA1,
SNRPD1, SNRPG, SOCS2, SPC25, SPTSSA, SRGN, SRM, SRPRB, STAR, STARD8, STIP1, STK26, SYNCRIP, SYNGR3, TBPL1, TCOF1, TFAM, TFB2M, TGIF1, THAP9-AS1, TIMM10, TIMM13, TMED2, TMED5, TMEM158,
TMEM177, TMEM33, TMSB10, TMSB4X, TNFAIP8, TNFRSF1A, TNPO1, TPM4, TPP2, TPST2, TRA2B, TRIB3, TRIP13, TRMT11, TRPV2, TXN, TXNRD1, UAP1, UBE2N, UBE2S, UCK2, UTP11, UTP3, VASP, VIM,
WARS1, WDR3, WDR43, WDR74, WT1, XBP1, XPOT, YARS1, YES1, ZBTB11, ZMPSTE24, ZNF593, ZNHIT6, ZNRD2, ZYX
